Set: Mnat1 Deficiency - Ablation mouse GSE6662 sample 717
Species: Mus musculus
Database: Enrichr library Gene Perturbations from GEO
Study: GSE6662
Set type: genes differentially expressed after knockdown, knockout, mutation or overexpression of the named gene
Resource: http://www.ncbi.nlm.nih.gov/geo/

Up-regulated or higher (311):
9530068E07Rik, Ackr4, Acot9, Acta1, Acta2, Actc1, Actg1, Actg2, Actn2, Actn4, Adam19, Adam9, Adss1, Akr1a1, Anapc5, Angptl2, Anxa1, Anxa2, Anxa5, App, Arf1, Arf4, Arpc2, Atp6v0b, Atp6v0c,
Atp6v0e, Atxn10, AW121686, Axl, Azin1, Babam2, Bag3, Bgn, Bpifb1, Bud31, C78444, Cacna2d3, Calm1, Calu, Carhsp1, Cav3, Ccdc80, Ccl21a, Ccl4, Ccn2, Cd63, Cd9, Cdc45, Cdkn1a, Cebpd,
Cfh, Cfhr1, Cfhr2, Cfhr4, Cfl1, Ckb, Clic1, Clic4, Cltc, Cnn1, Cnn3, Cog6, Col15a1, Col1a1, Col1a2, Col3a1, Col4a1, Col4a2, Col5a1, Col5a2, Col6a1, Col6a2, Col6a3, Col8a1, Cops9,
Cox17, Cpe, Crip1, Cryaa, Cst3, Ctla2a, Ctnnb1, Ctsa, Ctsd, Ctsl, Cyb5r3, Cystm1, Dbi, Dcn, Ddb1, Dennd5a, Des, Dppa3, Dstn, Dynll1, Eef1a1, Eif3c, Eln, Emp1, Enah,
Eng, Eno1b, Eno3, Erbb4, Erdr1x, Erh, Faah, Fam162a, Fam20c, Fbln2, Fbn1, Fgf18, Fgl2, Fhl1, Fkbp1a, Fn1, Frzb, Fstl1, Gabarap, Gm7334, Gnai2, Gorasp2, Gps1, Gpx3, Gpx4,
Gsn, Gsto1, Gyg1, H1f2, H2ac6, H2af-ps2, H3c11, H3c14, Hba-a1, Hba-a2, Hba-ps3, Hbb-b1, Hbb-b2, Hif1a, Hint1, Hmgn1, Hsp90aa1, Hspa1a, Hspa1b, Hspb2, Dap, Ier3, Ifitm2, Ifitm3, Ighd,
Il27ra, Inpp5a, Islr, Itgav, Itgb1, Itgb5, Itih5, Itm2a, Kctd10, Kctd12, Kif5b, Lama2, Lamc2, Lamp1, Large1, Ldb3, Ldha, Lgals1, Lmna, Lmo4, LOC674800, Lox, Loxl1, Lrp1, Lrrc59,
Ltbp4, Lum, Ly6c1, Ly6g6d, Lypla1, Maged1, Mfap5, Mfge8, Mgp, Morf4l2, Msn, Msrb1, Mt2, Mtpn, Myl1, Myl12a, Myl7, Myl9, Nckap1, Ndufb5, Npc2, Nppa, Nppb, Nrap, Nrtn,
Nutf2, Pabpc1, Park7, Pcolce, Pcsk1n, Pdcd5, Pde4dip, Pdlim1, Perp, Pfkp, Pgk1, Phlda3, Plp2, Plpp1, Polr2l, Postn, Ppia, Ppic, Ppp1cc, Prdx1, Prkacb, Prnp, Psma6, Psmb3, Psmd13,
Psmd8, Psme4, Ptgis, Ptms, Ptp4a1, Ptprcap, Rac1, Ran, Rbp1, Rcan1, Recql5, Rflnb, Rhoc, Rhoq, Rnf10, Rpl10, Rpl12-ps1, Rpl3, Rpl34, Rpl37a, Rpl41, Rplp0, Rps19, Rps27l, Rtn4,
S100a11, S100a13, S100a6, Scx, Selenof, Sem1, Septin2, Septin7, Serinc3, Serpinb6a, Serpine1, Serpinf1, Serping1, Serpinh1, Sf3b1, Sh3bgr, Ski, Smim14, Snrpd2, Sparc, Sprr1b, Sprr2g, Sprr2j-ps, Sptan1, Sptbn1,
Add1, Stmp1, Surf4, Tagln2, Tcf7l1, Tgfb2, Tgfb3, Tgm2, Thbs1, Tmod3, Tmsb10, Tmsb4x, Tpm4, Trim46, Trim47, Tspan9, Tspo, Tuba1a, Tuba1b, Tuba1c, Txn1, Ubb, Ube2s, Uck2, Ugp2,
Uqcr10, Vav2, Vcan, Vps29, Wdr75, Wfs1, Wls, Wwtr1, Xirp1, Xist, Zfr

Down-regulated or lower (289):
Gstp1, Npc1, Nrp1, Dnaja3, Mrpl23, Timm23, Uqcrh, Ech1, Tmem205, Chchd3, H2-Q7, Nnt, Vegfb, Gstm1, Atp5mk, Dscaml1, Aco2, Aifm1, Hopx, Gpc1, Mfn1, Lmo7, Rpl36, Idh2, Ndrg2,
Myh14, Cox7b, Ptcd3, Uqcrc2, Acadl, Atp5f1c, Mpc2, Mrpl18, Acsl1, Tuba4a, Cox4i1, Adk, Atp5f1a, Mybpc3, Nipsnap2, Nr1d2, Cycs, Pnrc1, Mlf1, Tnni3, Ndufa8, Myh8, Samm50, Cs, Gpam,
Ndufv2, Ndufs5, Cryge, Ndufa9, Ndufa6, Ndufc1, Osbp, Gsta4, Tmem70, Myl2, Eif4a2, Tmx2, Homer2, Pfkm, H2-D1, Ndufa7, Ktn1, Ndufs6, Hadhb, Il10rb, Zfp46, Cox6c, Plbd1, Pygb, Coq7,
Ldhb, Bmp7, Prpf19, Gnmt, Kdg4, Mcee, Dlst, Ndufab1, Hspa5, Ppif, Bckdhb, Atp5pf, Ndufs3, Ndufa3, Acaa2, Ndufb11, Myl3, Suclg1, Ndufb10, Cd74, H2-K2, Acss1, Ap1m1, Sqstm1, Mtrf1l,
Mdh2, Slc25a3, Crat, Cox7a2, Hrc, Atp5po, Etfdh, Atp5pb, Tnnt2, Cox5b, Psme1, Lamb2, Ak1, GM19491, Mt1, H2-K1, Slc25a11, Lpl, Gnpat, Hibadh, Ndufs2, Mycl, Ogdh, Ckm, Rgs2,
Sucla2, Fhod3, Tnnc1, Oaz1-ps, Pdha1, Phb2, Eci2, Rps6, Phpt1, Fkbp4, Cox7a1, Atp1a2, Ndufb8, Arhgdig, Cpt2, Scp2, Myom2, Efnb3, Esx1, Hccs, Pcbp2, Bzw2, Ubc, Ndufs1, Sdhd,
Mrpl51, Kmt5a, Crygd, Atp2a2, Tgtp1, Ndufb2, Herpud1, Crip2, Rrad, Reep5, Ivd, Ckmt2, Art1, Adcy3, Hdlbp, Spag7, Sdha, Hadh, Oxct1, Fastk, Tcea3, Idh3g, Coq9, Gdpd3, Krt12,
Etfb, Prdx6, Ndufa2, Ablim1, Marchf6, Tpi1, Ivns1abp, Cox6a2, Mrpl58, Bckdha, Sod2, Isca1, Iigp1, Qdpr, Ndufv3, Dsp, Hspa9, Etfa, Sgca, Ndufa5, Ca14, Sdhc, Mrpl42, Dbp, Slc25a4,
Uqcrb, Rps17, Nampt, Slc4a3, Pptc7, Egln1, Usp2, Myh6, Pdk4, Ndufv1, Chchd10, Phyh, Cox8b, Cd59a, Slc25a20, Atp5k-ps1, Fth1, Hmgcs2, Cntn4, Cdh13, Cpxm2, Eci1, Fh1, BC004004, Coxfa4,
Mir686, Myzap, Retreg1, Cst7, Gstk1, Alad, Ces1d, Mid1ip1, Fmc1, D11Ertd326e, Ptgds, Cavin2, Lipc, Kif1c, Ndufb9, Sdhb, Pdhb, Art3, Hspe1, Echs1, Eef1d, Mrps21, Ryr2, Rps10, Grcc10,
Mef2d, Prdx3, Hspd1, Tle5, Vdac3, Eif1, Suclg2, Fhl2, Krtdap, Dld, Mb, Fabp3, Decr1, Selenbp1, Tmem126a, Mdk, Abcc9, Sesn1, Stard7, Lrpprc, Atp5f1e, Flot1, Hnrnph1, 2310061I04Rik, Uqcrc1,
Acadm, Pxmp2, Coq10a, Gja1, Schip1, Tango2, Hsdl2, Gatd3a, Uqcrq, Ndufb7, Gm10221, Kcna7, Uqcr11, Limch1
